Screen: Decreased resistance to virus in HEK293T-CRISPRa, Virus: SARS-CoV-2 pseudovirus  + EGFP marker (Zhu, 2021)
Species: Homo sapiens
Database: BioGRID ORCS
Description: To identify novel host factors that enable SARS-CoV-2 infection, a genome-wide CRISPRa gain-of-function screen using a SARS-CoV-2 spike-pseudotyped virus with an EGFP marker was carried out in HEK293T cells. Infected cells were sorted by FACS based on EGFP intensity which represented the strength of candidate host factors facilitating virus entry.  The authors used a significance cutoff of RRA score < 0.001 .  Gene hits are provided for cells with the top 2% of EGFP fluorescence intensity.
Cells: HEK293T-CRISPRa (Embryonic Kidney Cell Line)
Setup: Virus Exposure, Virus: SARS-CoV-2 pseudovirus  + EGFP marker (Zhu, 2021)
Phenotype: response to virus
Library: CRISPRa sgRNA-eBAR library (Zhu, 2021) (CRISPRa, activation, dCAS-VP64_Blast (Zhu, 2021))
Format: Pool, phenotype screen
Genes scored: 19481
Analysis: eBAR-analyzer (Zhu, 2021)
Study: Zhu S (2021), PMID 34431042

Hits (190):
- AAK1: RRA rank 1.85e-09
- CA9: RRA rank 1.85e-09
- TMPRSS2: RRA rank 3.59e-08
- ACE2: RRA rank 4.01e-08
- ZFP28: RRA rank 1.64e-07
- MAP3K6: RRA rank 1.7e-07
- MCC: RRA rank 2.04e-07
- USP19: RRA rank 2.04e-07
- PUS10: RRA rank 4.81e-07
- SLC25A11: RRA rank 4.81e-07
- PCDHA2 (protocadherin alpha 2): RRA rank 6.24e-07
- ERI2: RRA rank 7.05e-07
- URM1: RRA rank 2.16e-06
- FAM131A: RRA rank 3.04e-06
- RBM8A: RRA rank 4.9e-06
- PCMTD2: RRA rank 5.98e-06
- CAMSAP1: RRA rank 6.24e-06
- HSPB7: RRA rank 6.58e-06
- BCL6: RRA rank 7.17e-06
- ATF6: RRA rank 7.38e-06
- OR52A5: RRA rank 1.18e-05
- TENM2: RRA rank 1.24e-05
- DYNLT2B: RRA rank 1.51e-05
- VCX3A: RRA rank 1.56e-05
- AMER2: RRA rank 1.7e-05
- DEFB107A: RRA rank 1.7e-05
- ERBB4: RRA rank 1.7e-05
- LRRC75B: RRA rank 1.7e-05
- IFT20: RRA rank 1.7e-05
- KRTAP19.1: RRA rank 1.7e-05
- LDLRAD1: RRA rank 1.7e-05
- NUP153: RRA rank 1.7e-05
- PNKD: RRA rank 1.7e-05
- PROM2: RRA rank 1.7e-05
- SGCB: RRA rank 1.7e-05
- SLC25A26 (solute carrier family 25 member 26): RRA rank 1.7e-05
- STOM: RRA rank 1.7e-05
- TMEM177: RRA rank 1.7e-05
- GPATCH8: RRA rank 1.72e-05
- INS (insulin): RRA rank 1.82e-05
- TRIM9: RRA rank 1.9e-05
- UBE2B: RRA rank 1.9e-05
- BTG1: RRA rank 2.33e-05
- LTF: RRA rank 2.35e-05
- OR52M1 (olfactory receptor family 52 subfamily M member 1): RRA rank 2.66e-05
- FGFR2: RRA rank 2.97e-05
- CYFIP1: RRA rank 3.07e-05
- TMPRSS15: RRA rank 3.56e-05
- ASPH (aspartate beta-hydroxylase): RRA rank 3.58e-05
- NRP1: RRA rank 4.18e-05
- EGR2: RRA rank 4.33e-05
- NFAT5: RRA rank 5.07e-05
- ATF3: RRA rank 5.25e-05
- TMTC2: RRA rank 5.26e-05
- TMEM252: RRA rank 6.26e-05
- PLEK: RRA rank 6.51e-05
- NCS1 (neuronal calcium sensor 1): RRA rank 6.8e-05
- HERC2: RRA rank 6.87e-05
- GBE1: RRA rank 7.23e-05
- IMMP2L: RRA rank 8.29e-05
- AIM2: RRA rank 9.25e-05
- MYBPC3: RRA rank 9.9e-05
- PRKAA2: RRA rank 9.9e-05
- CDC14A: RRA rank 0.000104
- STMN4: RRA rank 0.00011
- BAGE: RRA rank 0.000114
- CCN5 (cellular communication network factor 5): RRA rank 0.000115
- PEX26: RRA rank 0.000117
- H2BC7 (H2B clustered histone 7): RRA rank 0.000118
- HTRA2: RRA rank 0.000118
- LONP1: RRA rank 0.000118
- PLAG1: RRA rank 0.000118
- SRSF2: RRA rank 0.000118
- SSTR4: RRA rank 0.000118
- VBP1: RRA rank 0.000118
- WASF1: RRA rank 0.000118
- YIPF3 (Yip1 domain family member 3): RRA rank 0.000118
- ZNF773: RRA rank 0.000118
- SHKBP1: RRA rank 0.000125
- SGCG: RRA rank 0.000132
- H3-3A (H3.3 histone A): RRA rank 0.000134
- ZC3H14: RRA rank 0.000134
- PI15: RRA rank 0.000144
- CIP2A: RRA rank 0.000155
- SLC22A24: RRA rank 0.000161
- FNDC10: RRA rank 0.000174
- TMTC3: RRA rank 0.00018
- TROAP: RRA rank 0.000202
- CHRM5: RRA rank 0.000218
- RAB21: RRA rank 0.000219
- CXCL17: RRA rank 0.000219
- CLDN5 (claudin 5): RRA rank 0.000222
- PIK3R4: RRA rank 0.000235
- ORC1: RRA rank 0.000235
- SIGLEC10-AS1: RRA rank 0.000236
- OR6K2 (olfactory receptor family 6 subfamily K member 2): RRA rank 0.000241
- KDM2A: RRA rank 0.000242
- SFT2D1: RRA rank 0.000253
- COL8A1: RRA rank 0.000256
- HNF1A: RRA rank 0.000268
- DOT1L: RRA rank 0.00027
- XPO1 (exportin 1): RRA rank 0.00027
- SLC27A5: RRA rank 0.000273
- PBX1: RRA rank 0.000274
- ANTXR2: RRA rank 0.000274
- VCP: RRA rank 0.000276
- AHSP: RRA rank 0.000278
- CC2D2B: RRA rank 0.000302
- CBLL2: RRA rank 0.000306
- CALHM6 (calcium homeostasis modulator family member 6): RRA rank 0.000313
- SCAF8: RRA rank 0.000315
- ATOH7: RRA rank 0.000335
- OPTN: RRA rank 0.000339
- P3H4: RRA rank 0.000351
- DEPP1: RRA rank 0.000358
- ETNPPL: RRA rank 0.000359
- GRHL2: RRA rank 0.000364
- SIL1: RRA rank 0.000369
- ASMT (acetylserotonin O-methyltransferase): RRA rank 0.000383
- RAB3D: RRA rank 0.000401
- SCGB3A1: RRA rank 0.000401
- RIF1: RRA rank 0.000407
- FOXL2: RRA rank 0.000408
- GGPS1: RRA rank 0.000408
- HEATR1: RRA rank 0.000408
- MSH2: RRA rank 0.000408
- PARP9: RRA rank 0.000408
- RGS19: RRA rank 0.000408
- SCN8A: RRA rank 0.000408
- TXNL1: RRA rank 0.000408
- PHF23 (PHD finger protein 23): RRA rank 0.00041
- TEX29: RRA rank 0.000417
- GNB3: RRA rank 0.000425
- SLC2A5: RRA rank 0.000438
- DMRTC2: RRA rank 0.000439
- PCNP: RRA rank 0.000444
- MCCC1 (methylcrotonyl-CoA carboxylase subunit 1): RRA rank 0.000447
- CFAP90: RRA rank 0.000465
- ZNF93: RRA rank 0.000474
- IFFO2: RRA rank 0.000475
- KLHL30: RRA rank 0.000477
- LYPD4: RRA rank 0.000477
- KANK4: RRA rank 0.000481
- CHRNA10: RRA rank 0.000484
- LENG9: RRA rank 0.000501
- JRKL: RRA rank 0.000507
- ATP8B4: RRA rank 0.000507
- NT5DC3: RRA rank 0.000533
- ITPKA: RRA rank 0.000534
- FNBP1L: RRA rank 0.00056
- NAB1 (NGFI-A binding protein 1): RRA rank 0.000566
- VCAM1: RRA rank 0.00057
- PSMD9: RRA rank 0.000571
- NANOGNB: RRA rank 0.000572
- ZNHIT6: RRA rank 0.000572
- CRLF2: RRA rank 0.000575
- SGK2: RRA rank 0.000578
- ZNF862: RRA rank 0.000592
- GLB1L3: RRA rank 0.000603
- SETBP1 (SET binding protein 1): RRA rank 0.000611
- RAPH1: RRA rank 0.000619
- OR2J2: RRA rank 0.000639
- SPEN: RRA rank 0.000642
- SMCO4: RRA rank 0.000691
- SH2D3A: RRA rank 0.000701
- ZNF729: RRA rank 0.000708
- GAS1: RRA rank 0.000714
- RMC1 (regulator of MON1-CCZ1): RRA rank 0.000716
- ZNF778: RRA rank 0.000728
- TASL: RRA rank 0.000732
- ALDH1B1 (aldehyde dehydrogenase 1 family member B1): RRA rank 0.000733
- RALGPS2 (Ral GEF with PH domain and SH3 binding motif 2): RRA rank 0.000738
- KCNH5 (potassium voltage-gated channel subfamily H member 5): RRA rank 0.000761
- N4BP2: RRA rank 0.000778
- HNRNPA3: RRA rank 0.000784
- TPP2: RRA rank 0.000814
- MS4A1: RRA rank 0.000834
- HECTD3: RRA rank 0.000838
- BRICD5: RRA rank 0.000838
- FBLIM1: RRA rank 0.000852
- B3GNT4: RRA rank 0.000853
- CYP2U1 (cytochrome P450 family 2 subfamily U member 1): RRA rank 0.000864
- ALDH1L2: RRA rank 0.000891
- TENM1: RRA rank 0.000894
- SSPN: RRA rank 0.000914
- TSGA10: RRA rank 0.000915
- JTB: RRA rank 0.000954
- PIGG: RRA rank 0.000978
- TFPI (tissue factor pathway inhibitor): RRA rank 0.000979
- PRKD3: RRA rank 0.000999
